C1orf216
Homo sapiens, CM4AI KOLF21J CRISPRi Gene Perturbation Atlas, Harmonizome

Up-regulated genes (202):
SOSTDC1, IL2RA, GPR12, WDR41, DHCR7, SCRT2, KRTAP5-8, CRTAM, HLF, CCNA2, MYO5A, MUC22, VNN2, H2BK1, OR51I2, GREM1, ADGRF5, TAS1R3, TAS2R41, SUPT20H, CETP, OSGIN1, ARID2, MUC17, TSPAN1,
HSFX3, KCNS2, SPEGNB, PKDREJ, PRKAA1, RNF185, ZNF85, ARHGAP17, ANKRD61, OPN5, PRR18, UROC1, TYR, FATE1, S100A5, GDF10, TMPPE, PTPRR, SMLR1, OR2B6, EOMES, TNFRSF6B, TAF1D, TMEM40, BMP4,
MINAR2, CABS1, SMIM43, TACR2, MORN5, FAM240A, APOL2, PGAM4, MMP21, VTCN1, ADGRG1, CFP, GNA15, WDR87, IL27, APOA2, OSTN, TLR8, CBFA2T2, COXFA4L2, SPATA13, KRT86, ROPN1B, AVPR1A, SHCBP1L,
TUBB8, TLDC2, UGT1A7, FAM90A11, TERB2, CCDC195, ACTR3C, GATA2, MCTS2, ZNF74, CCR3, HAMP, URAD, DYNLT4, SPATA31F1, PGC, SCPPPQ1, CHRNA6, MT1A, CTXND2, DGKI, PTH1R, ZNF556, ANGPTL8, KCNA7,
LMO2, TRIM60, CATIP, TM4SF19, ETV3L, ZNF436, GRIA2, BHLHA9, COL6A5, CFAP184, SH3TC2, FOXA1, IL5, FBXO47, ATF7, IDE, C9, RAET1G, OCM2, AQP2, TMEM132C, OR8H1, ZAP70, BCL2L15, SYF2,
ADH7, LILRB4, SCIN, TRAT1, AKR1B10, UGT2A1, NRROS, LMOD3, CCL27, PRRT1B, NR0B1, C3orf22, PCDHA2, DNAJC5B, CUTC, PCDHB11, BTBD16, VAT1L, OTOP2, GCGR, CDH19, CACNG1, PRG2, GARIN6, NUPR1,
LMX1B, NEUROG3, TNFRSF13B, P2RX3, DSG3, IL18BP, ABCA8, ANKRD42, HBA2, SLC10A5, AWAT1, TNFSF15, VWA3A, ITGBL1, TMPRSS6, SERPINA6, ADRB3, SLC51B, TBC1D26, CDKN2B, ATXN10, GRXCR2, PCSK2, KLHL41, DIAPH3,
TRIM10, NCBP2L, IL23R, LOC124903372, CHLSN, DIO3, AVPR1B, RIC8A, CLDN2, PAGE2B, NPM3, TAF7L, SLC10A6, MOSPD3, NCKAP1L, CARD16, KCNK9, IDH3A, PASK, SAMD5, EGR3, OR1M1, TTC29, KNG1, CELA1,
NCEH1, THEMIS
